# CPC001 HCC515 24H-cucurbitacin i-10.0

Organism: Homo sapiens
Source: Enrichr library LINCS L1000 Chem Pert
Set type: genes differentially expressed after treatment with a drug or compound
Resource: https://clue.io/

Up-regulated or higher (129):
- ABI2 (abl interactor 2)
- EPHA3 (EPH receptor A3)
- FAAP100 (FA core complex associated protein 100)
- NFATC4 (nuclear factor of activated T cells 4)
- KCNMA1 (potassium calcium-activated channel subfamily M alpha 1)
- CDH15 (cadherin 15)
- BAP1 (BRCA1 associated deubiquitinase 1)
- IRS4 (insulin receptor substrate 4)
- PPAN (peter pan homolog)
- DICER1 (dicer 1, ribonuclease III)
- CYP2E1 (cytochrome P450 family 2 subfamily E member 1)
- CD99 (CD99 molecule (Xg blood group))
- BSPRY (B-box and SPRY domain containing)
- ZNF586 (zinc finger protein 586)
- PDLIM4 (PDZ and LIM domain 4)
- DECR1 (2,4-dienoyl-CoA reductase 1)
- HIGD1B (HIG1 hypoxia inducible domain family member 1B)
- OTULINL (OTU deubiquitinase with linear linkage specificity like)
- DNAI2 (dynein axonemal intermediate chain 2)
- NREP (neuronal regeneration related protein)
- TLL2 (tolloid like 2)
- ACTG1 (actin gamma 1)
- PPP3CA (protein phosphatase 3 catalytic subunit alpha)
- ASRGL1 (asparaginase and isoaspartyl peptidase 1)
- CALM3 (calmodulin 3)
- TCERG1 (transcription elongation regulator 1)
- KIF5C (kinesin family member 5C)
- CACNG5 (calcium voltage-gated channel auxiliary subunit gamma 5)
- CAT (catalase)
- KNL1 (kinetochore scaffold 1)
- ADRA2C (adrenoceptor alpha 2C)
- TNFRSF11B (TNF receptor superfamily member 11b)
- CCDC25 (coiled-coil domain containing 25)
- LYRM1 (LYR motif containing 1)
- ANP32A (acidic nuclear phosphoprotein 32 family member A)
- ESD (esterase D)
- NOSIP (nitric oxide synthase interacting protein)
- AASS (aminoadipate-semialdehyde synthase)
- COL1A1 (collagen type I alpha 1 chain)
- HLTF (helicase like transcription factor)
- SOWAHC (sosondowah ankyrin repeat domain family member C)
- CDHR1 (cadherin related family member 1)
- HERC6 (HECT and RLD domain containing E3 ubiquitin protein ligase family member 6)
- FAM149B1 (family with sequence similarity 149 member B1)
- OASL (2'-5'-oligoadenylate synthetase like)
- DERA (deoxyribose-phosphate aldolase)
- SH3BP5 (SH3 domain binding protein 5)
- SPACA9 (sperm acrosome associated 9)
- HEBP1 (heme binding protein 1)
- SYNGR3 (synaptogyrin 3)
- NALF2 (NALCN channel auxiliary factor 2)
- CA12 (carbonic anhydrase 12)
- A4GALT (alpha 1,4-galactosyltransferase (P1PK blood group))
- ERLIN1 (ER lipid raft associated 1)
- RTN3 (reticulon 3)
- ARHGEF3 (Rho guanine nucleotide exchange factor 3)
- HCG4B (HLA complex group 4B)
- KATNB1 (katanin regulatory subunit B1)
- NPY (neuropeptide Y)
- LOX (lysyl oxidase)
- TAF4 (TATA-box binding protein associated factor 4)
- UMPS (uridine monophosphate synthetase)
- CCHCR1 (coiled-coil alpha-helical rod protein 1)
- MIS18A (MIS18 kinetochore protein A)
- HNF4G (hepatocyte nuclear factor 4 gamma)
- OAT (ornithine aminotransferase)
- HEMK1 (HemK methyltransferase 1, mitochondrial release factors N(5)-glutamine)
- CBX3 (chromobox 3)
- PRKAG2 (protein kinase AMP-activated non-catalytic subunit gamma 2)
- ARF4 (ARF GTPase 4)
- IVNS1ABP (influenza virus NS1A binding protein)
- CDC40 (cell division cycle 40)
- HSPH1 (heat shock protein family H (Hsp110) member 1)
- EDEM3 (ER degradation enhancing alpha-mannosidase like protein 3)
- PPP1CC (protein phosphatase 1 catalytic subunit gamma)
- HLA-C (major histocompatibility complex, class I, C)
- PNOC (prepronociceptin)
- ATP6V0E1 (ATPase H+ transporting V0 subunit e1)
- MPC2 (mitochondrial pyruvate carrier 2)
- ATP13A1 (ATPase 13A1)
- MVB12B (multivesicular body subunit 12B)
- MELK (maternal embryonic leucine zipper kinase)
- FERRY3 (FERRY endosomal RAB5 effector complex subunit 3)
- HDAC6 (histone deacetylase 6)
- ASB4 (ankyrin repeat and SOCS box containing 4)
- CCDC30 (coiled-coil domain containing 30)
- TAX1BP1 (Tax1 binding protein 1)
- HSD17B11 (hydroxysteroid 17-beta dehydrogenase 11)
- CACNG4 (calcium voltage-gated channel auxiliary subunit gamma 4)
- ATP2B2 (ATPase plasma membrane Ca2+ transporting 2)
- TKFC (triokinase and FMN cyclase)
- NPEPL1 (aminopeptidase like 1)
- LMO4 (LIM domain only 4)
- HTR5A (5-hydroxytryptamine receptor 5A)
- UTP14A (UTP14A small subunit processome component)
- PKP3 (plakophilin 3)
- CD44 (CD44 molecule (IN blood group))
- ALAD (aminolevulinate dehydratase)
- PUDP (pseudouridine 5'-phosphatase)
- ANKRA2 (ankyrin repeat family A member 2)
- BTF3P11 (basic transcription factor 3 pseudogene 11)
- LAP3 (leucine aminopeptidase 3)
- HEY1 (hes related family bHLH transcription factor with YRPW motif 1)
- GMPPA (GDP-mannose pyrophosphorylase A)
- PHGDH (phosphoglycerate dehydrogenase)
- CCR9 (C-C motif chemokine receptor 9)
- HINT1 (histidine triad nucleotide binding protein 1)
- CRKL (CRK like proto-oncogene, adaptor protein)
- MPIG6B (megakaryocyte and platelet inhibitory receptor G6b)
- CARD9 (caspase recruitment domain family member 9)
- HIGD2A (HIG1 hypoxia inducible domain family member 2A)
- CCL25 (C-C motif chemokine ligand 25)
- HDGFL3 (HDGF like 3)
- TAOK1 (TAO kinase 1)
- PTK2B (protein tyrosine kinase 2 beta)
- RAD51C (RAD51 paralog C)
- FAM234B (family with sequence similarity 234 member B)
- IGHM (immunoglobulin heavy constant mu)
- FNBP1 (formin binding protein 1)
- TRAPPC11 (trafficking protein particle complex subunit 11)
- EZH1 (enhancer of zeste 1 polycomb repressive complex 2 subunit)
- HLF (HLF transcription factor, PAR bZIP family member)
- VWA7 (von Willebrand factor A domain containing 7)
- AQP1 (aquaporin 1 (Colton blood group))
- UBQLN2 (ubiquilin 2)
- CEP76 (centrosomal protein 76)
- PNMA2 (PNMA family member 2)
- HSP90B1 (heat shock protein 90 beta family member 1)
- CRAT (carnitine O-acetyltransferase)

Down-regulated or lower (204):
ABCC8, ABCF2, ABHD5, ABI2, ACSL5, ACTR5, ADAM22, ADAM28, ADAM3A, ADAMTS2, ADAMTS7, ADCK2, ADCY2, ADGRA2, ADGRE3, ADO, AGGF1, AKR1C1, AKTIP, ALDH6A1, ALDH7A1, ALMS1, AMD1, ANAPC5, ANK2,
AOAH, APAF1, APOA1, APRT, AQP1, ARHGAP33, ARL1, ARPP19, ARTN, ASB1, ASS1, ATP8B4, ATXN7L1, BAD, BCAT1, BCL6, BIN1, BLOC1S1, BMAL1, BTF3, BZW1, C2CD2, C7, CACNA1I, CACNB1,
CACNG1, CACNG2, CALM1, CALR, CALU, CAPNS1, CAPRIN1, CASKIN2, CASP10, CCDC177, CCDC33, CCDC40, CCL5, CD164, CD36, CD55, CDC16, CDC42EP3, CDCP1, CHERP, CHL1, CHRNA4, CHRNE, CHST3, CIZ1,
CLDN3, CLINT1, CLN3, CLPP, CLUL1, CMAHP, CNOT4, COL5A1, COMMD8, COMT, COPB2, COPS8, COX5B, COX7A2, COX7B, CPNE6, CRB1, CREBBP, CRK, CRYGC, CSGALNACT2, CTAG2, CXCL12, CYP2C9, CYP3A4,
DAXX, DCAKD, DCK, DDR1, DEGS1, DIDO1, DLK2, DNAH6, DNASE2, DOT1L, DUSP1, EFNA4, EGFR, EHMT1, EIF4EBP1, ELAVL1, ELF4, ELK1, EPHA4, ERG, ETF1, EVA1B, EXT2, FBN1, FCER2,
FGF18, FGFR2, FMO2, FOLH1, FOXD2, FXYD6, GABBR1, GAD2, GCAT, GDI2, GFI1B, GFPT1, GMIP, GNB1, GPLD1, GRIN1, GRK3, GTF2H2B, GUCY1A2, H2AC4, H2AC6, H2AC8, HBB, HDAC2, HESX1,
HFE, HLA-DMA, HMGCS1, HPCA, HROB, IFRD1, IKBKE, IL1B, IPO9, JMJD6, KDELR2, KDSR, LAMA3, LDAH, LINC00574, LINC01565, LRRC41, LSR, MRPL19, NENF, NFIB, NOLC1, NRG1, OXCT1, PHKB,
POP4, PPIG, PPP1R13B, PRKACA, PRKCI, PSME2, PXN, RASA1, RPL39L, RPN1, RRN3, SACK1E, SGF29, SKIC2, SKP1, SLC38A6, SPAG7, SQLE, SSTR3, STAT5B, TGFBR2, TIMM17B, TRAM2, TSLIG2, UBE3C,
WASF3, XBP1, ZC2HC1C, ZMYM2
